# CRCGN010_HEPG2_24H:P18

Organism: Homo sapiens
Source: Harmonizome dataset Carcinogenome Chemical Perturbation Carcinogenicity Signatures
Set type: small molecule perturbation
Association: gene-small molecule perturbation associations by differential expression of gene following small molecule perturbation
Measurement: gene expression by L1000 assay

(s)-cyano(3-phenoxyphenyl)methyl (1r,3r)-3-(2,2-dibromovinyl)-2,2-dimethylcyclopropanecarboxylate 0.63 um perturbation at 24 h in HEPG2 (Carcinogenome)

Increased expression (25):
NOTCH1, GSTZ1, ST3GAL5, LCN2, NUDT9, GFOD1, IKZF1, AXIN1, CCL2, HLA-DRA, MCM3, AMDHD2, LOC122526780, CHMP6, ADGRE5, CCNA1, IKBKE, MAPKAPK5, KLHL9, PRR15L, STAP2, NOSIP, PTGS2, LPAR2, XRCC6

Decreased expression (21):
- CCNB2 (cyclin B2)
- TRIB3 (tribbles pseudokinase 3)
- IARS2 (isoleucyl-tRNA synthetase 2, mitochondrial)
- RNF167 (ring finger protein 167)
- ITFG1 (integrin alpha FG-GAP repeat containing 1)
- SLC35F2 (solute carrier family 35 member F2)
- OXA1L (OXA1L mitochondrial inner membrane insertase)
- PLEKHJ1 (pleckstrin homology domain containing J1)
- PKIG (cAMP-dependent protein kinase inhibitor gamma)
- HERPUD1 (homocysteine inducible ER protein with ubiquitin like domain 1)
- VDAC1 (voltage dependent anion channel 1)
- ITGB1BP1 (integrin subunit beta 1 binding protein 1)
- MAPK13 (mitogen-activated protein kinase 13)
- CDC20 (cell division cycle 20)
- MAP4K4 (mitogen-activated protein kinase kinase kinase kinase 4)
- DNAJA3 (DnaJ heat shock protein family (Hsp40) member A3)
- PCNA (proliferating cell nuclear antigen)
- NUP85 (nucleoporin 85)
- SNX11 (sorting nexin 11)
- GNAS (GNAS complex locus)
- MRPL58 (mitochondrial ribosomal protein L58)
